Gene list: BE-66-UB12_0.01uM
Species: Homo sapiens
Database: Harmonizome dataset NIBR DRUG-seq U2OS MoA Box Gene Expression Profiles
Description: Dose=0.01uM (Novartis)
Set type: drug perturbation
Association: gene-drug perturbation associations by differential expression of gene following drug perturbation
Measurement: gene expression by RNA-seq

Increased expression (167):
LGALS3BP, RPS15, RPL37A, COX8A, TIMP1, SSR4, NDUFA11, RPL15, LMNA, RPS5, LGALS1, CALU, C12orf57, CD300A, EIF5AL1, PLEC, KRT17, ROMO1, ATOX1, NDUFB10, HSD17B10, MFAP2, HMGA1, SNRPA, THOC6,
SEC61A1, BCAR1, CCND3, PHPT1, KEAP1, CORO1C, SSNA1, SNRPB, RRP9, CD81, NDUFA13, GPC1, RPL28, NT5DC2, CDC20, PAFAH1B3, COX5B, SLC3A2, AXL, NDUFA3, CTSD, BLVRB, RPL18, MBOAT7, ATP5ME,
NDUFS7, FTL, HYAL2, ZNRD2, SNX8, PRAF2, TUBB, ARF5, PTOV1, PPP4C, RABAC1, SCAND1, CHMP6, CYBC1, NOC4L, NCSTN, CIB1, NDUFB7, MDK, POLR2E, PLOD1, NUDT22, ASPSCR1, MMP14, PRR11,
PPP1CA, SNRPD2, ATP5F1D, RNASEH1, YDJC, MYO1E, METTL26, NAA38, FAU, MICOS13, ZYX, RNF145, SELENOM, DNLZ, PRPF8, BAIAP2, AGPAT2, HSPB1, APEH, POLR2L, ISG15, PLXNB2, AURKAIP1, PIH1D1, ARF6,
ITPKA, ARHGEF25, TBCB, YIF1A, RPLP2, EIF3G, FZD9, CDCA4, CST3, PPIB, PDLIM4, ELOVL1, RPL18A, TIMM17B, MZT2A, MVP, RBM38, NME1, PSMB3, S100A6, SRMS, SYNPO, ECI1, VPS28, MKI67,
ASL, ZER1, LINC02762, SENP1, MICALL1, EGFL7, FUOM, UBE2C, CCNI, FSTL3, CPNE2, AP1M1, ZNF316, THAP7, PDIA4, SMG5, SFXN3, SLC35F6, SPNS1, TAGLN2, CD151, KLHDC3, GTPBP6, PMEPA1, LSM7,
RPS15A, C1S, ARL2, ENTPD8, ABHD15, PCOLCE, ADRM1, SLC52A2, JDP2, GRN, MYL6, TIMMDC1, RPS27, DNASE1, NPLOC4, IFITM3, VKORC1

Decreased expression (580):
ACTG1 DHRS2 TAF7 GPN1 EEF1A1 RPL27A HNRNPD PCID2 RPS20 YBX1 GTF2A2 S100A10 DYNLL1 RPL7 SNRPC COX7A2 RPL34 HNRNPAB NME1-NME2 TUBB6 LAYN RPS17 RBM3 NAP1L1 RPL12
TPT1 AOPEP LAMTOR5 KTN1 NBEAL1 PCBP1 TPM1 RPS27A CUTA MRPS23 RPL3 GHITM RPS12 VASN UBE2L5 RPL5 CHCHD2 MAT2A DCTN3 ISCA2 NPM1 HRNR PSMB5 MAP1B KIF3C
MED10 EBNA1BP2 RBMX2 RPS23 EIF4G2 PARK7 RSL24D1 C14orf119 BEX2 AFG3L2 RGS10 WASHC5 CAPN2 RAB32 EIF3L SRSF3 RPL8 TUBA1B MAGEA3 RPS8 ITGB1BP1 XAGE1A RPS27L YBX3 RPL9
RAN ERH NDN GNAS HINT1 MED27 TMA7 CIAO2A RPS6 QSER1 HMGB3 COXFA4 RPS3A RPL10A PLAGL2 CFL2 EID1 YIPF5 RPL36AL RPL27 CMTM7 UBFD1 FEN1 TMEM123 PRAME
DNAJA1 GAR1 MTCH1 TGFBI EMC6 ATP6V1E1 CYCS EMC4 PCLAF TMED3 GTF3A TOMM5 LSM1 CYTH3 CLPTM1L ANXA3 RPL31 SRRD EIF1 TXNDC5 FNTA ANP32B CEP76 HNRNPA2B1 CTNNA1
NCK2 RPL23A EIF3I NME4 MCM3 UNG XPO1 RPS21 DNAJA2 FTH1 TXNDC11 DHX15 URI1 MAGEA6 DNAJC5 UQCRH NUDT15 RPL35 THYN1 TMPO NDUFA6 RPL23 SRSF9 CCT6A ATP5PB
CCDC142 MAP1LC3B ANKRD40 SLC25A4 PDIA6 CDK4 SEC13 SPC25 PPIF RPS10 OXSR1 NSMCE3 MRPL41 CCT4 DCTPP1 MRPL46 UBQLN1 DCBLD1 CHCHD1 HACD3 SSRP1 ID1 PRPF4 TLNRD1 EIF2B2
WSB2 AHCY NENF RPL26 WDR45B MAPK1 CD63 STX3 TM2D3 CTSC GRHPR GTF2H1 GRSF1 NDUFS3 ARIH2 COA4 NADK2 TGFB2 SMIM10L1 REXO2 ATF4 ACO1 MRPL20 TIPRL ATP5PF
CLNS1A MELK XRCC6 GSPT1 ZNHIT3 ARPC2 BEST1 ERO1A BOD1 ESCO2 DDX24 IGFBP7 RRAD NARS2 GNL3 EFR3A ARMC10 MRFAP1 CAV1 XPC FKBP3 OGA TARDBP RPL7A YEATS2
RELB COPS9 PSMA1 CALM2 SLTM STMN1 RPL4 UBAP1 RPL39 DBI MRGBP UQCRFS1 ARFGAP3 RPL6 SAMD1 CENPW PABPC1 RPL19 PRPS2 ALDH9A1 EIF5 EIF3F NCBP3 CISD2 RNF103-CHMP3
ST6GALNAC6 MRPS14 ZDHHC4 ATP6V0E1 XTBD1 NFKBIA ORC3 FHL2 CDC42 MAPK1IP1L ZNF875 RPL30 ZNF346 SIVA1 PSMD8 REEP5 TRUB2 MBOAT2 HAUS4 KDELR2 PPP2CB SUMO2 RNF11 TUBA1C PABPC4
PSMB1 SRSF1 TP53RK HTR1D NCBP2 UBE2V2 SLC39A9 CDKN2C GNB1 HNRNPC BRD9 GTSF1 AKIRIN1 EIF3H TTF2 MRFAP1L1 SNX2 ILF2 DNPEP PSMG3 TMSB15B DPH7 PTGFRN TIMM8A TYMS
BCL7B HMG20A ARL2BP SRSF2 BTG3 DR1 PRIM2 EXOSC8 TENT5B PSMD6 POP7 RPL21 LRRC37B TFRC MTCH2 NDUFAB1 EIF3D RHOBTB3 SMC5 PPM1D LAMTOR2 ADI1 CCDC32 FOXD1 UBA2
ATP6V1H RAB43 PGRMC1 IFT38 SNX1 SIK3 COPA BTG2 TTL AP1G1 YWHAE TRIM37 RAD54L SLC35F2 TXNRD1 MAGEA1 SNX12 RPS26 ATP5F1C GSR CHMP2B SBDS DYNC1H1 LTAP1 OXCT1
RPA3 MFAP1 YBX2 CD46 YWHAH MAGOHB GLRX5 STK32C GINS2 PRDX1 PDIA3 COMMD1 SRI AKR1B1 SEPTIN7 CMSS1 CDC25A IER3IP1 ATP5MGL PJA1 AOX1 SMIM12 TMEM14A OCEL1 ELMOD3
WDR33 GPBP1L1 BNIP3 SRP14 SND1 GOPC CYB561 ACTR10 CCT5 PXMP2 SUPT20H FKBP15 TMED10 NDC80 FANCE FLT3LG HSP90AB1 RPL17-C18orf32 PPP1CB SPRED2 MZT1 LBX2 PSMB4 ZNF512 PHF14
FKBP1B PUM3 JTB C1orf216 ZFP62 ARPC1A TSEN34 HEBP1 MDP1 HSPA8 ZNF281 PI4KA ANXA11 C1orf122 USP34 RPS13 ILF3 STARD13 DNMT1 SEC61B RPS14 DYRK2 SLAIN2 DDX55 TOMM7
SLC25A5 SLC25A21 CFAP20 RPL32 TAF3 NUDT5 PAPOLA TCF12 SARAF IDS CASP6 AP2A2 TECPR1 VIM ITGAE SUN1 WHR1 TMEM39A EIPR1 RPL37 LDHB HNRNPA3 PDS5A SZRD1 RBM27
AMZ2 SLC7A6OS DDTL EVA1A GTF3C3 PSMG1 KMT5A COX5A LGALSL NXN MRPS27 ZCCHC17 MRRF TRIM35 TGM1 PCNA UHMK1 GABPB1 SNX18 CTPS1 MPHOSPH9 TMEM45A SCCPDH RBIS CNOT6
CSE1L FOXP1 HAUS5 PTPRA EPDR1 SLC25A3 NFKBIL1 TRMT5 AFAP1L1 NDUFB2 BUB3 MRPL43 GCLM NFKB1 TPGS2 RPL14 ATP5MC3 PODXL ARCN1 PRELID3B RAB5IF PRDX3 COX6C KCNJ3 TFDP1
RPS16 SELENOH PPP6R3 NDUFA12 SDF2L1 FSTL1 HSPE1 KMT2E PSMD2 KIAA0232 UBE2E3 LIN7C E2F4 PSMA5 SYCP2 SUOX PPY IQCC ACTN1 MDH1 CYLD ATXN10 RPLP0 SUB1 GIGYF2
HIF1A ARHGEF18 CABLES2 INPP4A MRPL13 OCIAD2 MRPS2 HINT3 TMEM167A MDH2 ZNF138 STARD3NL SFPQ NEIL1 BCAS2 HEXIM1 ARHGAP29 SLC30A3 CLIC1 SOD1 TMCO1 TOPBP1 LIX1L RAVER1 STN1
GSTT2 LSM3 DHX29 RGS9BP THOC7 SCGB1D1 PPARD WEE1 KMT2D MTAP RBM17 MRPS7 ARPC5 SEPTIN8 UBAP2L MRPS6 KIF13A TNFRSF10B RTF2 NECAP2 COA1 CCNB1IP1 CALCOCO2 ZNF655 NOAZFP
FUCA2 FIS1 RCN1 HNRNPDL BTN3A3
